Organism: Homo sapiens
Source: Enrichr library LINCS L1000 Chem Pert Consensus Sigs
Set type: genes differentially expressed after treatment with a drug or compound
Resource: https://maayanlab.cloud/sigcom-lincs/#/Download

Up-regulated or higher (247):
ACACA, ACSL4, ADA, ADD3, ADIPOR2, AGAP1, AK4, AKR1C2, AKR1C3, ALB, ALDH3A2, ANPEP, APOBEC3B, ARHGAP17, ASPM, ATRN, BACE2, BCAT2, BCHE, BEX1, BTK, CALD1, CALM3, CALR, CAPNS1,
CAV1, CCDC92, CCL2, CCNA2, CCNE2, CD320, CD52, CD59, CD79A, CD8A, CDC25B, CDC42BPB, CEACAM6, CENPF, CENPU, CFLAR, CHST2, CKS1B, CLCA2, CLIC3, CNN3, CNOT4, COL4A5, COL4A6, COLEC12,
CREB1, CXCL11, CYBRD1, DAPK1, DENND1B, DGLUCY, DLG1, DLGAP5, DMXL2, DNAJB6, DPYD, DUSP2, DYNLT1, EAPP, EFEMP1, EFHD1, ENG, ENPP2, EPN2, ERH, ESPL1, EXOSC4, EXT1, FABP6, FASTKD1,
FAT2, FBN2, FEZ2, FGFR3, FLRT3, FZD2, GABRE, GASK1B, GLS, GNA11, GNG11, GNLY, GOLIM4, GPD1L, GPI, GRIA2, GZMA, GZMB, GZMH, HDDC2, HEG1, HJURP, HMGB1, HOMER3, HOPX,
HPGD, HSPA8, HSPB7, IDH2, IDI1, IFITM3, IPO13, ITGBL1, JCHAIN, KANK2, KAT2B, KAT6B, KCNJ2, KCNMB1, KCTD14, KDM3B, KDM6A, KIF18B, KIF20A, KMO, KRT16, KRT18, LAPTM4B, LDOC1, LIMCH1,
LMNB2, LSS, LTBP2, LYPD1, LYST, MALL, MCM6, MED17, MEIS1, MELK, MEX3D, MKI67, MKNK1, MMD, MMP2, MN1, MTMR4, NCAPD2, NMT1, NPEPL1, NPRL2, NRGN, NYNRIN, OBSL1, OGT,
PAK1, PAX5, PAXIP1, PCNA, PCNT, PDGFC, PEA15, PENK, PFKL, PFN2, PGAM1, PLAT, PLCB1, PLCB3, PLPPR1, PNMA2, POLE2, POSTN, PPP1R3C, PRAME, PRKCA, PSMD10, PTK2, PTK7, RAB31,
RAB38, RAD51C, RALGDS, RANBP1, RBX1, REEP5, RFTN1, RHOA, RHOBTB1, RNF146, RPS6KA5, RRM2, RTL8C, RXRA, S100A12, S100A9, SCG5, SELENBP1, SELENOP, SELENOT, SEMA3C, SERHL2, SERPINB2, SETBP1, SFTPB,
SIRPA, SLC16A1, SLC23A2, SLC5A6, SLIT2, SMAD6, SMAD7, SMC4, SMYD2, SMYD3, SNRPB, SOCS5, SORBS2, SOX11, SPINK1, SPTSSA, SRSF1, SSBP2, ST3GAL5, SULF1, SUMO3, SVIL, TBCB, TBL1XR1, TDRD12,
TIMP3, TLR4, TMEM131L, TMEM164, TMEM230, TPM4, TPX2, TREM1, TTN, TUBA4A, UBE2C, USPL1, VAMP3, VBP1, VPS72, WLS, WNT5A, WT1, ZBTB5, ZNF395, ZNF423, ZNF85

Down-regulated or lower (244):
CDKN1A, BHLHE41, SERINC5, GFPT2, RNASET2, MT1H, CHEK1, PMEPA1, RCN1, NTRK2, ACTG2, NME5, ZNF721, PPP3CA, PLA1A, SIM2, CMPK1, EIF1AY, TM9SF3, GPX3, LTB, CLDN10, MT1F, SAT1, CEACAM5,
PLAC8, ZBTB10, TOMM20, TRIM29, ZC2HC1A, SERPINA5, EIF5A, HERC5, CHAC1, ESRP1, SLC2A10, MSMB, MUC16, DDX3Y, ENPP1, CCN2, FAM107A, MT1E, CP, SERPINF1, CNDP2, AEBP1, PHLDA2, IER3, KLK11,
RHOF, SEC11A, CRIP1, NKX3-1, SNAI2, MAOB, CDC42SE1, STC1, TMEM45A, HEXB, SNCAIP, PROM1, R3HDM4, LEF1, PTPRN2, CREB3L1, IRF7, OPHN1, NOSIP, CTH, ITM2A, USP9Y, MEF2C, RETREG2, LEFTY1,
MCF2L, OSBPL8, SNAP23, ZNF652, LSM5, SEH1L, FGFR1, VPS28, CAP1, LXN, NEBL, SLC25A46, PPP1R15A, TFF1, TRAT1, G0S2, BIRC3, FYB1, RGS10, HLA-B, KLF6, ICAM1, GAL, TRIM8, TNIP1,
MT1X, PDZK1, SCGB2A1, TMEM87A, DDIT4, HSPA1A, VAT1, NMRK1, PTEN, HSPB8, APOE, HOMER1, KRT2, GNPTAB, FAM174B, SELL, LAMB3, MT1HL1, RRAD, CLGN, TRIM36, S100A11, GEM, TCF7, CARMIL1,
SORD, LAMP5, GPX4, HLA-C, TFF3, CYBA, EBNA1BP2, CSGALNACT1, CMTM6, S100P, TSPAN1, RDH11, GTPBP8, ATF3, FOSB, CXCL8, TFPI2, SLC7A11, NAP1L1, F2RL1, SOD2, CDH1, SPA17, ADA2, PDGFA,
ZFAND1, HTATIP2, NNMT, XPOT, ASS1, KLK8, ATP6V0B, HLA-F, LCK, SRD5A1, AKIRIN1, KLK2, INHBB, GREM1, AOX1, LCN2, HEY1, PECR, MT1M, EDNRB, SLC3A2, INSR, BAG1, RGCC, HOXC6,
MATN2, KDM5D, PLIN2, SERPINB9, PER2, FRZB, RBM34, MT1G, ADM, CHPT1, GDF15, AOC1, TUBB2A, KLK10, ANXA5, AP1S2, PIR, SQSTM1, CDKN1B, MAN2B1, PLEKHA5, KRT1, TOB1, RRAGD, SELE,
ENOPH1, COX5A, CTR9, HMOX1, FKBP5, ZNF160, SCD5, TFAP2C, SCNN1A, POLDIP2, WBP1L, SLC35F2, ATP6AP2, NPTX2, TIPARP, CHSY1, COTL1, ISG20, DEFB1, RND3, PTDSS1, MMP7, TACSTD2, TSC22D1, TMSB15A,
SERPINB5, PTGDS, SARAF, PIP4K2C, SPON2, ITM2C, SLC44A4, MT2A, POR, VNN1, TMPRSS4, PPP2R3C, UCP2, KLK3, RETREG1, THAP11, RGS1, KRT10, LY75

Gene list: Hydroxyl
